Gene list: Dimt1 E85A Heterozygous Hek GSE152811 1
Species: Homo sapiens
Database: Enrichr library RNAseq Automatic GEO Signatures Human
Study: GSE152811
Set type: genes differentially expressed between conditions of a GEO RNA-seq study

Up-regulated or higher (250):
PSMB2, SELENON, USB1, DCTN2, CDC20, RPL41, RTL8A, ADAM15, MT-ATP6, RPL23A, TIMP1, AATF, RPS26, PTDSS1, KRT18, CHPT1, MT-ND2, MRPL23, PIGT, MAPKAPK3, MT-ND5, BAG6, NDUFB10, TPI1, CCNK,
NPRL3, LDOC1, ATIC, HK1, PRKACA, PCBP2, DYNC1H1, RPL14, ESYT1, EEF1G, HCFC1R1, CSTB, CHMP2A, RNASEK, AC010970.2, CD99, TMEM147, PKM, NPM3, MT-CO3, FTH1, MT-ND6, CALR, RPL10, RAD23A,
MTRNR2L8, CFL1, TUBA1C, CYCS, RPLP0, ATP5MC2, CYC1, RPS23, MT-CYB, GANAB, SLC25A3, RAC1, MTND4P12, PRR13, EIF3F, COX4I1, MARCKS, COX8A, ACTB, KLHDC3, MT-CO1, PSMB5, DYNLRB1, JUND, MT-ND4,
RNASEH2A, RPS4X, GSTO1, SH3BGRL3, PPIB, FLNB, VIM, LRRC59, COX5A, TUBB, RNF167, FTL, CCNI, ALG3, DPAGT1, ATP6V0D1, TECR, PRDX2, MRPL24, TLN1, KRTCAP2, BABAM2, WDTC1, RPS13, OST4,
AUP1, MT-ND4L, S100A10, FDPS, ATXN2L, SPCS1, TUBA1A, NSMCE1, CAPNS1, NDUFV3, BCORL1, MTND2P28, MAZ, NT5DC2, FOXM1, ELAVL1, MT-CO2, DHCR7, USP5, CHCHD10, H3-3A, WDR83OS, FXYD5, PDLIM1, CD63,
NUP188, CIZ1, GNG5, STK24, MT-ATP8, MYBL2, HSD17B10, ZDHHC16, PPP1R11, CD81, SF3A1, UQCRC1, MTRNR2L12, PABPC1, HNRNPD, MMGT1, TAGLN2, EMD, HNRNPUL1, NAA10, CSNK2B, UBE2I, EIF6, PSME1, EMP3,
ATP6AP1, RPS20, PSMD8, DIMT1, PRPF8, SF3B3, UBA52, PGM1, RPL38, NDUFB4, VEGFB, AAAS, GABARAP, RPL7A, CS, FOXRED2, ERGIC1, FUS, MRPL37, SNRPA, RPL37A, ATRAID, SCNM1, SUMO3, SRM,
HIGD2A, UBA1, SF1, TUBA1B, GPI, DHCR24, TMEM219, MT-ND3, PLTP, RPS12, NBDY, BCAP31, RHOA, SND1, LAMP1, SLC25A5, BTF3, RPS14, CST3, EIF4EBP1, MTATP6P1, AP2S1, H2AZ1, HAX1, RPS3,
GNG4, LCMT1, NDUFB9, MAPK1IP1L, PSMF1, QARS, NDUFS3, MDH2, RTL8C, RPL13, CLU, POM121C, NDUFC2, FKBP4, KDELR1, PGD, MT-ND1, WASF2, POLR2A, EIF3K, SALL2, USP11, MTCH2, RPL10A, S100A11,
ARF4, KDELR2, CLPTM1, RPL8, PRDX6, GRINA, PTMS, LSM2, NAXE, HNRNPAB, DCTN1, RPS5, PRAF2, RACK1, TP53, PTGES3, PPDPF, ENO1, GAPDH, SF3B4, ERI3, UBC, FBL, RPS16, HMGA1

Down-regulated or lower (250):
AC096949.1, ACAT1, ACTR10, ADSS2, AGTPBP1, AHSA2P, AIMP1, ARGLU1, ASNSD1, ATAD2, ATP5F1C, BAZ1A, BBS7, BCCIP, BDP1, BIVM-ERCC5, BRCA1, BRCC3, BTAF1, BUB1, CAPZA1, CCDC150, CCDC181, CCNH, CCNL2,
CCT2, CCT6A, CCT8, CDC40, CDC5L, CEBPZ, CEP135, CEP170, CEP57, CEP95, CFAP36, CHORDC1, CIP2A, CLINT1, CLK1, CNBP, COG3, COG6, COMMD3-BMI1, CUL1, CWC22, CWC27, CWF19L2, DARS1, DCLRE1A,
DDX1, DDX17, DDX18, DDX21, DDX3X, DDX5, DDX55, DEK, DEPDC1B, DHFR, DHX29, DIS3, DLGAP5, DMTF1, DNAJA1, DNAJC10, DNAJC2, DNTTIP2, DUXAP9, EIF1AXP1, EIF2A, EIF2S2, EIF3E, EIF4A2, ESF1,
EXTL2, FAM219B, FANCI, FASTKD1, FBXO5, FSAF1, GNL2, GNL3, GOLGA8A, GOLGA8B, GOLGB1, GPATCH11, GPBP1, GTF3C3, HAT1, HAUS1, HBS1L, HDAC2, HERC2P2, HERC3, HLTF, HMGB2, HMGN5, HMMR, HSP90AA1,
HSP90B1, HSPH1, HTATSF1, IARS2, IFT81, ITPRID2, KPNB1, KRR1, KTN1, LARP7, LDHB, LIN9, LTV1, LUC7L3, MAP7D3, MAT2A, MATR3, MCFD2, MFN1, MNAT1, MRPL1, MRPL13, MSH2, MTIF2, MTIF3,
MTNAP1, MTREX, MYSM1, NAE1, NASP, NCAPG, NDC80, NDUFAF2, NIFK, NKTR, NMD3, NOC3L, NOL11, NOL8, NOP58, NPM1, NSA2, NSUN5P1, NUF2, NUP107, NUP42, OBI1, ODR4, OGT, ORC3,
PAK1IP1, PAXBP1, PCF11, PCM1, PFDN4, PHF14, PHF20L1, PHF3, PIBF1, PIGK, PILRB, PLK4, PLRG1, PLS3, PNISR, PNN, POLR2B, PPIG, PPWD1, PRP4K, PRPF38B, PRPF40A, PSMA4, PSMC6, PSPC1,
PTPN13, PUM3, RABGGTB, RAD50, RAD51AP1, RBBP8, RBM39, RECQL, RFC1, RND3, RP11-673C5.1, RP11-717K11.2, RPAP3, RPL17, RPL22L1, RPL26, RPL31, RPL34, RPL7L1, RPL9P8, RPS24, RSL1D1, RSL24D1, SCLT1, SF3B1,
SKIC3, SMC2, SMC3, SMC6, SMN1, SNX2, SNX5, SPART, SPDL1, SRP72, SRSF11, SRSF5, SSB, SUPT16H, TAF7, TARS1, TAX1BP1, TGDS, TOP2A, TOPBP1, TPR, TRAPPC8, TRMT11, TTC1, TUBGCP5,
TXLNG, TXNRD1, U2SURP, UPF2, UPF3B, UQCRB, USP1, USP15, USP16, VEZT, VPS50, WDR11, WDR19, WDR43, WDR75, XRCC2, ZC3H14, ZC3H15, ZDHHC6, ZNF146, ZNF638, ZNF721, ZNF767P, ZRANB2, ZZZ3
